Gene list: LJP005 HT29 24H-buparlisib-10
Species: Homo sapiens
Database: Enrichr library LINCS L1000 Chem Pert
Set type: genes differentially expressed after treatment with a drug or compound
Resource: https://clue.io/

Up-regulated or higher (127):
NDC80, DYNLT3, TPBG, TNNT1, PAN2, GPSM2, TUBA1A, HLA-B, CEP70, LGALS8, PLSCR4, KDM3A, CAV2, SEPTIN10, DKK3, MT1E, CSNK2A2, MT1H, WIF1, NFIB, MAFF, EDN3, GSN, HERC6, HDAC6,
DPYSL2, NR1H2, SLC7A11, FSTL1, COL18A1, H3-3B, LAMP1, RAB4A, MS4A3, EDN1, TMSB15A, MLPH, EFEMP1, KRT18, ERBB2, VGLL4, NMU, P3H2, KIF20A, CDK19, SAT1, PSRC1, TNFSF10, NPC2, PPP3CA,
STAR, DLK1, PRMT2, GABRE, FGFR2, FLNA, ANXA3, STXBP1, OXTR, HMG20B, BACE2, RSRP1, GAB2, RNASE1, PPOX, MVP, KLK11, NMRK1, MXRA7, SPOCK1, SYNJ2, CXADR, CCNG1, HOOK2, KIF2C,
AURKA, LRP10, TPP1, IGBP1, MYOF, ABCA1, KIF14, CENPE, ALCAM, THBS1, IFI27, GAS6, ERBB3, GNB5, CAST, IRS2, MT1HL1, CAV1, RGS10, NT5E, MARK4, PILRB, TIMP1, ACSL5, P4HB,
ACTN1, CAPN2, PTGS1, TBC1D8, PLPP2, CRIM1, CD55, RARRES1, MT1F, CTNNA1, PDLIM5, ITGA3, MEG3, KLK10, TPGS2, BRD8, AMIGO2, CLEC2B, CD9, SORL1, HSD17B11, MT1X, MGLL, DKK1, JADE2,
FOXO4, ITGB4

Down-regulated or lower (131):
PRPS1 PAK1IP1 HES1 FABP5 CDK1 DNAJB9 CHEK2 RPIA GSPT2 HILPDA DCTPP1 MSH6 HOXA5 ATP5MC1 GLS HSPA6 ATP1B1 NOLC1 VCAM1 TMPO CHORDC1 HBB DNAJA1 SRPRB CDC25A
TOP2A FEN1 NGRN CYP1B1 TOMM70 EXOSC4 COL3A1 RFC3 BRIX1 STMN2 EED RRM2 DDC PLAT SUB1 SMAD1 PEG10 PCLAF MTHFD2 UBE2A FABP7 TFB2M PAICS HPRT1 PIK3R1
CSTA MAL LSM6 CDK4 TMEM109 WDR43 ZWINT MCM2 PTRH2 EMG1 IL13RA2 CHST15 LUM SELENOT TMF1 CYB5A CCNE2 GTPBP4 DPT RGS2 MYO1B MELK RRM1 POLE2 SNX11
CD24 MCM6 GINS1 PPAT GUCY1A1 WDR3 SRSF7 FOXJ3 IPO5 VPS72 NRIP1 EIF4E OLFML2A NUP153 ITM2A GPX3 CDC6 DTL MCM3 RANBP1 FGL2 NAMPT GINS2 FIS1 SEH1L
UBE2C KCTD12 MCL1 G3BP1 MCM5 SRM KCNJ16 SKP2 DNAJB1 UNG CCL20 NAAA NME1 MRPL3 HSPH1 HMOX1 MXRA5 MBP DUOX2 ODC1 TFAM MAD2L1 NUSAP1 STAT1 CDC42
CTSK IARS1 AKR1B10 QPCT BIRC3 MRPL20
